# CPC016 A549 6H-n-chlorophenyl-n-hexylpiperazine-10.0

Organism: Homo sapiens
Source: Enrichr library LINCS L1000 Chem Pert
Set type: genes differentially expressed after treatment with a drug or compound
Resource: https://clue.io/

Up-regulated or higher (82):
ABHD6, AP1S1, APMAP, ARID4B, BCAR3, CCDC86, CDH3, CEP76, COCH, COPS7B, CPD, CXCR4, DENND2D, DTL, DTNA, ECPAS, ESM1, ETS1, GABBR2, GABPB1, HAVCR1, HUNK, HUS1, IDH3B, IFFO1,
IGF1R, IGFALS, IGHMBP2, IL13RA1, IL16, ITCH, ITGA2B, KAT8, KDM4A, KDM5B, KIF22, KNG1, LDHC, LMO4, LOC145678, LPCAT4, MARS1, MIA2, MLEC, MLN, MPZL1, MRPL15, NOX4, NPRL3, NR0B1,
NR0B2, NUBP2, PATJ, PGAM1, PHKA1, PLCE1, PPFIBP2, PPIA, PPP6R1, PRPF18, PRPF4, RBKS, RPS6KB1, SEC63, SIGLEC8, SOS2, SPICE1, SRCAP, SYNE2, TALDO1, TANC2, TAPBPL, TBC1D1, TCEAL4, THAP9,
TM4SF1, UBR7, UGT8, USP15, WASHC3, WSB1, YIPF1

Down-regulated or lower (97):
CDK19 XBP1 DHRS2 FAM120A EEF1G NR2F6 EHMT1 DNAL4 PSMC6 CD7 FH HHEX ABHD2 GOLGB1 GGA1 ATP2A3 SEC22B APOA1 SOX4 ASAP3 PMPCA CAPNS1 BRWD1 ACADL DKC1
BIN1 CD84 CDC6 APBA3 SCARB1 PLXND1 CAPRIN1 ARHGAP25 GP2 DIP2A BRCA2 APOC4 DDX27 ALPG BAHD1 FPGS CAV1 DNAH17 ST3GAL6 CPS1 AMZ2 DLG3 CD55 H2BC5 CMPK1
CIB2 PNLIPRP2 CEP135 IL1R1 ATP6V0C DNAJC2 CPNE3 DNAJC4 ABHD6 ZNF862 CACNB1 CASP10 GPAA1 PRB1 ZNF821 DMTF1 CDH2 HCG4 AJAP1 TOP2A ACSBG1 WIPI1 DENR ATP2C1 DSCR4
ATP9A ACO2 EPRS1 PTGS1 ADGRB3 SGF29 RAB27A BLK ASGR2 CFAP410 HEMK1 CMAS HNRNPH2 CD207 BRF1 COL8A1 ESRRA ARL4C CUL4B CDKN1C CEBPE KDSR
